Set: GDC-0349
Species: Homo sapiens
Database: Enrichr library LINCS L1000 Chem Pert Consensus Sigs
Set type: genes differentially expressed after treatment with a drug or compound
Resource: https://maayanlab.cloud/sigcom-lincs/#/Download

Up-regulated or higher (241):
CCNG2, RNASET2, VNN1, CEACAM6, FN1, PCBP2, NSA2, MYOF, GM2A, RRAS2, SPOCK1, CAMLG, TIMP1, EIF2D, PGLS, NPC2, CTSA, EIF4B, HIGD2A, WDTC1, WDR19, C2CD5, SPATA20, MARCKS, LY75,
NBR1, BTG1, FXR1, RMND1, LYST, LXN, CAPN3, EIF3E, GPNMB, PLPP2, PHC1, EIF3L, RNF128, EXOC1, NAV2, PNMA2, ATP5MC2, GOLGA8A, TTC3, CST1, ADAM28, FOXN3, LETMD1, RPL36, FOXO4,
CUTA, PIGP, ANXA3, SH3YL1, SYF2, IMPDH2, DCLK1, SLC24A1, TGM2, CRBN, MET, EGFR, SLC25A6, HMGA2, PROM1, SNCA, EIF2S3, ITPR3, OGT, SEMA3C, EIF4A2, MNT, AHNAK, F2RL1, ORAI3,
MTMR11, TPP1, POLD4, DGLUCY, TIMM9, RBM34, SETDB1, FRAT1, HS1BP3, NAP1L1, TCN1, EIF3F, GRN, ST6GALNAC2, MARF1, PDGFC, GSN, SORL1, PIK3IP1, NPIPA1, IFI16, UBXN1, C1RL, HDAC6, TRIB1,
SMYD2, BEX1, PILRB, DPYSL2, VPS41, HBP1, CALCOCO1, SRPX, AMIGO2, ALG13, RPL14, ZNF277, PABPC4, RSL1D1, HMGA1, AMOTL2, KLF6, RALGDS, CCNB1IP1, CCNG1, ATP9A, MYC, ZNF83, SULT1C2, CRISP3,
ANXA4, DUSP4, SLC35E2B, DDAH1, PLEKHA5, NOP53, ABCA1, TARBP1, EPS8, CDK19, NT5E, DALRD3, IGF1R, GCC2, ZKSCAN1, INPP4B, ITGA3, SPG11, CDK5RAP3, TSC2, ADGRG6, RGS10, RASA1, PPP2R5C, JMJD1C,
MGAT4B, MGLL, WDR13, TRAF5, ERBB2, FERMT1, VAT1, POGK, IRS1, PNRC1, DEPTOR, ETHE1, TUBA1A, CDC42EP3, CSNK2A2, DIAPH2, HEBP1, SPSB3, ZNF33B, LTA4H, TXNIP, HNRNPA1, EIF3H, IL7, ABCC3,
F2R, PLXNA1, PLCB4, NPM1, SYNE2, HNMT, PABPC3, CDK7, TM4SF1, TNFSF10, EPCAM, DUSP6, FBXW4, RGL2, MTA1, ARMCX1, IGBP1, STX7, ATP8A1, CEP68, GOLGA8H, IFITM1, SQSTM1, RETREG2, MXI1,
FOXO3, SOX4, MACF1, HSD17B11, SH3BGRL, CEP57, CUL4B, EIF3D, GSPT2, SPRY2, WDR45, CDIPT, RNMT, LAMC2, COG7, TRIO, TOMM20, ADO, GATAD1, PCMTD2, NPIPB3, IRS2, THBS3, TNS3, TFPI2,
NONO, AMDHD2, EEF2, ARG1, MVP, TSPAN4, NPDC1, CIRBP, SLC67A1, APEX1, PAN2, GPX4, QPCT, NOTCH2NLA, DMTF1, CREBL2

Down-regulated or lower (242):
AAGAB KRT10 ATP5MC3 CDC6 IGFBP2 LTF AKR1C2 CHORDC1 LAGE3 TIMELESS ATF3 ABCG2 AKR1B10 SLPI MALT1 AGT CASP7 SFPQ HAT1 DEF8 FKBP14 GOLT1B PRDX2 CCL20 PEX3
HSPA14 KRT5 ZNF274 AQP3 UCHL3 S100A8 PHGDH CYC1 PFN2 GLRX2 MRPL49 NQO1 IDH3A ABCB6 S100A2 CMC2 GLIPR1 SNRNP25 S100A7 FEN1 PPIC SPP1 ASNS COPS4 SNRPA1
ARL3 S100A9 RFC3 SRGN CDC25A MCM10 FOXF1 TUBG1 CYCS HSPH1 DNAJA1 EIF2S1 EED JMJD6 S100A4 PRPS1 TK1 UCP2 SPARCL1 DCXR EIF4A3 BAG2 PSMD11 PSMD12 RGCC
LRRC59 MICB TMEM47 KRT13 LPL LAMP3 PPIF HCCS TMEM70 TXNDC9 CXCL10 PSMA7 SSX2IP PPP1R3C PSMB6 SAR1B MYBL2 MFAP4 MRPL42 PIK3R3 HSPE1 CCND3 PMAIP1 CCNE2 NXT1
LMO4 MCAM POLR3K CHEK2 HSPB8 G0S2 MRPL13 TUBB2A UFD1 CKS2 TDG FABP5 RUVBL1 RPA3 TIMP4 ARPC5L CRYAB ODC1 CEBPG NUP58 CD53 ASF1B ATG4A GEMIN2 PSMC3
RAD51C HBB HSPA5 STK17A CDC7 GINS1 FRZB SNRPG NEIL3 IL1RN PCDH9 MYCBP ATAD2 PBK PIR TIMM10 NDC1 TMPO ITGAE MTERF3 SHOX2 AKR1C1 TRAPPC3 SMC2 BST2
P4HA2 LSM4 SLC31A1 NDUFB3 CKS1B TIGAR CDC27 PGAM1 ADM SRPRB NME1 APOO SCGB2A2 CXCL8 ADI1 CHAC1 SSR1 PNP CCNE1 MOB4 SLC7A5 DDIT4 CSRP2 ABHD3 FOLR1
WFS1 ATP5MC1 MTHFD2 HIGD1A RGS2 EIF4EBP1 SPC25 TUBA4A CENPX SELENOT PSMD14 PTS MANF PNO1 EAF2 LSM1 SERPINH1 TMEM45A NDUFA6 CA2 TPM4 AURKA TNFAIP6 PCK1 SDF2L1
PSAT1 GCLM SDC2 TIPIN RAB5IF STIP1 RCAN2 MRPL39 IGFBP5 PITX1 HILPDA RAE1 RFC5 GINS2 HSPA4L FAM107A TIMM17A EXO1 KPNA2 RCAN1 CDH1 ZMPSTE24 VBP1 NAT1 PSMC4
TFRC CYB5A ARG2 GTF2A2 TSPAN13 GPRC5A COQ10B RBX1 DSCC1 BTG3 POLR2D PSMD1 NDUFB6 MLLT11 SCML1 BIRC5 POLE2
